BRD-K54814515
Homo sapiens, Harmonizome dataset LINCS L1000 CMAP Chemical Perturbation Consensus Signatures

Set type: small molecule perturbation
Association: gene-small molecule associations by differential expression of gene following small molecule perturbation
Measurement: gene expression by L1000 assay

Increased expression (150):
FANCL, NBN, CDH6, IL15, NR1D2, ZZZ3, TOGARAM1, AKT3, TUBGCP3, CMAHP, INTS13, ECSIT, PDLIM4, HES1, RGS5, CST1, GNPAT, QTRT1, MAB21L2, SKIC3, SUCLG2, AMACR, ACYP1, SHLD2, RWDD3,
DET1, HMGXB4, C1QTNF3, TM7SF3, PIGB, ZNF202, CREB3L1, HTR1F, YARS2, ESF1, DSG2, SYDE1, GPR4, PIBF1, SULF1, DOCK4, APEX1, TCEA1, FNDC3A, CDKN2A, CST2, PIN1, MLH3, HRH2, FKTN,
MTA1, ABCB7, ODAM, SYNJ2, SINHCAF, PRMT3, WNT8B, DMAC2, ENTREP2, ADAM10, ITPR2, NPY, HMHB1, DZANK1, H1-0, ATP10A, PLEKHA5, NAP1L3, WASF3, PLXNC1, PTCD2, USP25, PGF, ZNF292, CYP2W1,
TNFAIP2, PDE4D, ZNF692, KRAS, ZNF277, UPF3A, GRSF1, MRPL3, ZNF85, P4HTM, RPP38, TFDP1, LILRA3, JCAD, EHBP1, ATP11A, KCNJ8, MTHFD1, IARS2, XAF1, PUM2, OAS1, CPPED1, CCL11, TBC1D8B,
N4BP1, GGPS1, PPP2R2B, CPLANE1, SKP2, PRKCA, TENM4, DCK, FAM30A, DIPK1A, ERG, GLS, FAM216A, GNL3, TRPC1, HNRNPR, SORL1, RPH3A, SHARPIN, TIMM13, UGGT2, BRCA1, SARS2, USP3, TMEM135,
TLE1, SIGLEC15, TARBP1, ZNF22, MED4, THAP11, VRK2, MRPS28, SULT1E1, TNFRSF14, SLC25A6, ZNF148, CTNND1, SH3PXD2A, CASD1, ZC3H7A, LILRA1, HTN3, LEPROT, MRPS27, FABP2, ZNF197, LILRB4, RAB23, GLT8D1

Decreased expression (166):
LGMN, MSRA, F3, ADGRA3, ELMO2, RFWD3, PRAME, MSX1, SERTAD3, DCTN5, APOH, ADAT1, RNASE1, FCGRT, RNF125, ELANE, KPNA6, CFD, ALB, KDSR, PRSS16, AQP1, MT1F, EPHX1, UBFD1,
ZNF778, CLN8, SLC25A20, RALYL, DPT, PRR13, IL16, PYHIN1, TSPYL2, DENND2D, DEFA4, CEACAM8, ACKR1, ATP6V0D1, TMBIM6, BPI, AOC2, SERPIND1, CCND3, ZER1, MS4A3, ITM2A, HABP2, ITIH2, USP36,
TSPAN13, CA8, EPX, ICA1, SKAP2, YKT6, STX18, GAD1, VTCN1, USP2, ALAS1, CPT1A, KIAA0513, FKBP4, CPM, DAB2, SLC17A7, DHX8, TREML2, GORASP2, RAB27A, POU4F1, CHRDL1, BUD23, ZNF324,
GAGE1, CITED1, CEACAM1, OS9, DLX5, TCN2, STK32B, NUDC, KDM7A, ALPG, RPS6KA2, HAL, LILRB5, GPM6B, CIDEA, RDH16, EPCAM, PRKAB1, MT1M, CHMP2A, TRAPPC6A, CD63, FCMR, ELP3, ORM1,
EFHD1, PSMB1, SLC35B1, RNF41, PDE2A, RCAN1, ADIPOR1, LCMT1, TRIM27, CRABP1, MICB, DPY19L1P1, ACO1, PCOLCE2, PHACTR4, ATOSB, CRELD2, UGT8, DGKG, FGF9, PSAT1, PCDHGA9, HOXA5, PIK3R3, CTC1,
SERPINA3, CSN1S1, EDC4, ME1, GNAT3, QSOX1, PSMC4, YIPF3, ATP6AP1, CRYM, IFT122, IPPK, KLHL11, SETX, CD209, RNF114, CXCL12, SLN, PGLYRP1, RGL1, C14orf132, G6PD, PPP1R10, RAB33A, CACYBP,
TNPO3, SEC16A, PNP, ESYT1, SIRPG, LAGE3, CETP, MMP20, RMC1, ADRM1, ECHDC3, F8, SEMA3E, MMP8, STAT3, COQ8A
